Gene list: Ager KO mouse GSE22873 sample 1125
Species: Mus musculus
Database: Enrichr library Gene Perturbations from GEO
Study: GSE22873
Set type: genes differentially expressed after knockdown, knockout, mutation or overexpression of the named gene
Resource: http://www.ncbi.nlm.nih.gov/geo/

Up-regulated or higher (338):
2210419D22Rik 4833411C07Rik 6230424C14Rik Abca1 Abca3 Abca8a Abca8b Ablim3 Acin1 Acnat2 Adh6-ps1 Adra1b Ago1 Ahsa2 AI661453 AI842136 Alg8 Als2cl Ampd2 Ank Anks1 Anp32a Arap1 Arhgap35 Arid1a
Arid5b Arl15 Armcx3 Asns Atf3 Atp11c Atp13a1 Atp2a2 Atp2b1 Atrn Atxn1 Atxn2 Avpr1a AW046287 BC068281 Bcar1 Bco1 Bex3 Bhlhe40 Bmp4 Brd4 Btg2 C79468 Camk1d Camk2n2
Caprin1 Card6 Cbl Cbs Cd14 Cd2ap Cd9 Cda Cdkn1a Ceacam1 Celsr1 Chd1 Chd3 Chlsn Chordc1 Cish Cldn1 Clock Col4a2 Cpsf1 Creb3l2 Crebbp Creld2 Crybg3 Ctif
Cxxc5 Cyp17a1 Cyp26b1 Cyp4a10 Cyp4a14 Cyp4a31 D630039A03Rik Dact1 Dapk1 Ddi2 Ddit4 Dennd2b Derl3 Dnaja4 Dynlt1a E2f8 Egr1 Ehbp1 Ehmt1 Eif3a Eif4g1 Elmod3 Emilin1 Eps8l2 Ermardl1
Fabp5 Fam107a Fam124a Fam3c Fam98b Fat1 Fkbp5 Fmnl2 Fn1 Fndc3b Foxq1 Fpgs Fzd8 Gale Gbf1 Gdap2 Rgs16 Gfer Gfra1 Ggcx Gldc Glg1 Glo1 Glt28d2 Glyctk
Gm3579 Gprc5c Gprin3 Gpx3 Grb10 H2-T13 H2-T7 H3c14 H3c15 Habp2 Hapln4 Hdlbp Hectd1 Hivep1 Hnrnph3 Hnrnpm Hnrnpul2 Hspa4l Hspb1 Hsph1 Iars1 Ide Ift70b Igh-VJ558 Igip
Inppl1 Irf2bp2 Irs1 Irs2 Islr Itih5 Jak1 Kcnn2 Klf13 Klf9 Lad1 Larp1 Lgalsl Lhx2 Llgl2 Lmtk2 LOC100135765 LOC100505173 Lpar6 Lpin1 Lrfn3 Lum Maged1 Magt1 Marveld2
Mast3 Meiob Mertk Mfhas1 Mia2 Mid1ip1 Mier3 Mogs Mppe1 Mtmr4 Mtus1 Myadm Mylip Myrf NAT6 Nbr1 Ncoa6 Ndrg1 Neat1 Necab1 Nectin2 Nedd4 Net1 Neurl4 Nfkb1
Ngrn Nlrp12 Myc Npm3-ps1 Nr4a1 Tec Nrep Nucb2 Onecut1 Onecut2 Os9 Pakap Paqr9 Pcdh1 Pcnx3 Pdcd11 Pde9a Pdgfc Pex26 Pfkfb1 Pggt1b Pik3r1 Pim1 Pknox1 Pla2g7
Plce1 Plec Plxnb2 Postn Prdm2 Prelp Pkd2 Prr14 Prrc2b Ptch1 Ptpn3 Ptpn9 Ptprf Pxmp4 Pxn Rab20 Rabep2 Raet1a Ranbp10 Ranbp6 Raph1 Rars2 Rassf5 Rgs2 Rgs3
Rmnd5a Rnf39 Rnf44 Rnf5 Rtn4rl1 S1pr3 Scaf1 Scamp3 Scara5 Sdr9c7 Sec16b Sel1l Septin9 Serpina4-ps1 Serpinh1 Setd1b Shld2 Shtn1 Sidt2 Sigmar1 Sipa1l3 Slc25a30 Slc25a45 Slc29a1 Slc30a10
Slc39a4 Slc43a1 Slc45a3 Slc7a2 Slco2a1 Smap2 Smarca4 Smc1a Snrpa Sowahb Spart Spr Spryd3 Srsf5 Ssh2 Stat6 Stip1 Swsap1 Syvn1 Tab3 Tacc2 Tars1 Tbc1d13 Tbc1d2b Tbc1d8
Tbl1x Tchh Tjp2 Tjp3 Tm6sf2 Tmem131 Tmem41a Tmtc2 Tnfaip8l1 Tnk2 Tnrc6b Trib3 Trim2 Trim56 Tspan14 Tspyl4 Tuft1 Txlng Txnip Ube3b Ubr4 Ulk1 Utp20 Vwce Wdr81
Wfs1 Wnk1 Wnk4 Zbtb20 Zbtb22 Zfp36l1 Zfp384 Zfp598 Zfp955b Zfyve1 Zfyve26 Zrsr2-ps1 Sp2

Down-regulated or lower (262):
1600020E01Rik, 2010003K11Rik, 2210039B01Rik, 2510002D24Rik, 3110001I22RIK, 4921524J17Rik, 4931408D14Rik, 4933411B09Rik, 5033406O09Rik, 5730507C01Rik, 9030619P08Rik, 9130230N09Rik, 9630013D21Rik, Abracl, Ackr3, Acot3, Acsl3, Acyp2, AI413582, AI607873, Akr1b1, Akr1b7, Akr1b8, Akr1c19, Alpl,
Ankrd13c, Apol9b, Aptx, Arl6, Aspa, Atf4, B230114P17Rik, B3galnt1, B930054O08, Bag3, C9orf72, Carmil1, Cav1, Cbr3, Ccdc117, Ccdc122, Ccn2, Ccne2, Ccnf, Cd55, Cebpzos, Cenpl, Ces2b, Ces2c, Cfd,
Ch25h, Chchd2l2, Chchd6, Chek1, Ciapin1, Cimip3, Clec2d, Clec2h, Clk1, Clp1, Clstn3, Cnmd, Commd9, Crygn, Csad, Csprs, Csrp2, Cxcl1, Cxcl10, Cxcr4, Cyp26a1, Cyp2a5, Cyp2b10, Cyp2c38, Cyp2c55,
Cyp2r1, Cyp39a1, Cyp3a41b, Cyp3a44, D130043K22Rik, Dbf4, Dbp, Dclre1a, Dct, Ddx59, Degs1l, Dhdh, Dio1, Dnase2a, Dusp22, Dynlt2b, Eef1akmt2, Eeig1, Emd, Fam169b, Fam47e, Fitm1, Ggact, Gm14288, Gm14326,
Gm7072, Gm8350, Gm8801, Gnai1, Gng10, Gpat3, Gpbp1l1, Gpihbp1, Gramd1c, Gsta1, Gsta2, Gstt3, H2-M3, Hcar2, Hes6, Hmgn2-ps1, Hmox1, Hnf4aos, Hnmt, Hspa1a, Hspa1b, Hspa2, Idi1, Ifi204, Ifi27l2a,
Ildr2, Ino80c, Irf7, Irf9, Klf1, Klf6, L3hypdh, Lgals1, Lmo4, LOC102635020, Lonrf1, Lrif1, Lsm5, Luc7l3, Ly6a, Mat2a, Med20, Mir22hg, Mis18a, Morc3, Moxd1, Mpst, Mpzl3, Msrb2, Mvd,
Nat8, Nat8f5, Nenf, Nln, Nmrk1, Noct, Nr4a2, Nrg4, Nudt14, Nudt18, Olig1, Omd, Orm3, Osgin1, Otud1, Oxld1, Paqr7, Parp16, Pcsk4, Pcsk9, Pdcd2l, Pdk4, Phf11d, Plekhb1, Plk3,
Plscr2, Pltp, Pmvk, Pnldc1, Pparg, Ppcs, Ppp1r15a, Pradc1, Prox1os, Psmb9, Rarres1, Rbbp8, Reps1, Rhbg, Riok2, Rnd2, Rnf138, Rpa3, Rsrp1, S100a8, Saa1, Saa2, Sat1, Cd36, Serpinb1a,
Serpinb6b, Sertad1, Sh3yl1, Siah2, Sirt1, Slc10a2, Slc16a12, Slc22a7, Slc23a2, Slc2a1, Slc35e3, Slco1a4, Smim12, Snord47, Spc24, Sprtn, Tasl2, Tdg, Tedc2, Tex30, Tfec, Tff3, Tk2, Tmed1, Tmem140,
Tmem18, Tmem42, Tmem98, Tpm2, Tsku, Tstd1, Uck1, Upp2, Usp18, Vnn1, Blm, Wfdc17, Wtap, Wwtr1, Yod1, Zcchc10, Zfp119a, Zfp119b, Zfp180, Zfp229, Zfp263, Zfp268, Zfp58, Zfp707, Zfp758,
Zfp866, Zfp874a, Zfp931, Zfp944, Zfp958, Zfp959, Zfp960, Zfp963, Zfp991, Znhit3, Znrd2, Zscan21
